Gene list: CPC014 HT29 6H-genistein-10.0
Species: Homo sapiens
Database: Enrichr library LINCS L1000 Chem Pert
Set type: genes differentially expressed after treatment with a drug or compound
Resource: https://clue.io/

Up-regulated or higher (85):
AASS ACSF2 ACTG1 ADAM17 ADCY2 ADH5 ADRA2A AK2 AKIRIN2-AS1 AKR1A1 ALDH3A1 ALG12 AMDHD2 APOE AQP1 ARHGAP28 ARHGEF15 ASIC2 ASRGL1 ATG9A ATP2B1 ATRX BAP1 BCL6 BNC2
BOP1 C11orf71 C1orf35 C1QA C5 CACNG4 CACNG5 CALU CAPZA2 CCL25 CCND2 CCR9 CDC40 CENPS CEP76 CLN8 COCH COL1A1 DDIT4 DKK3 DNAI2 DSG2 EDEM3 EPHA3 ERLIN1
FBXL12 FERMT2 FOXC2 FOXRED2 GABRB3 HDC HEMK1 HLF HLTF HNF4G HOMER2 HTR5A HUS1 IDUA IL17RC INTS3 ITPR1 JPT2 KLK13 NFATC3 OR2B2 PKP3 POU3F2 PPP1CC PRCP
RBMX REEP5 RRP1B SH3BP5 SLC14A2 STUM SYK SYNGR3 TCERG1 VAV3

Down-regulated or lower (24):
- ACOT7 (acyl-CoA thioesterase 7)
- AKR1C1 (aldo-keto reductase family 1 member C1)
- AOAH (acyloxyacyl hydrolase)
- ATXN1 (ataxin 1)
- BACE2 (beta-secretase 2)
- CLEC7A (C-type lectin domain containing 7A)
- COPB2 (coat protein complex I subunit beta 2)
- CTTN (cortactin)
- DHRS2 (dehydrogenase/reductase 2)
- EFCAB14 (EF-hand calcium binding domain 14)
- EIF5A (eukaryotic translation initiation factor 5A)
- FAM120A (family with sequence similarity 120 member A)
- GINS1 (GINS complex subunit 1)
- H2BC8 (H2B clustered histone 8)
- HPCAL4 (hippocalcin like 4)
- HSPH1 (heat shock protein family H (Hsp110) member 1)
- KDSR (3-ketodihydrosphingosine reductase)
- KPLCE (KPRP N-terminal and LCE C-terminal like protein)
- NRAS (NRAS proto-oncogene, GTPase)
- OXCT1 (3-oxoacid CoA-transferase 1)
- PCM1 (pericentriolar material 1)
- PLCB3 (phospholipase C beta 3)
- PPIG (peptidylprolyl isomerase G)
- ZSCAN2 (zinc finger and SCAN domain containing 2)
